Organism: Homo sapiens
Source: Harmonizome dataset CMAP Signatures of Differentially Expressed Genes for Small Molecules
Set type: small molecule perturbation
Association: gene-small molecule associations by differential expression of gene following small molecule perturbation
Measurement: gene expression by microarray

Increased expression (98):
AAMDC ADAM30 AKR1C1 AKR1C2 AKR1C3 ALDOB ARTN BICDL1 CASP10 CEACAM5 CEP250 CIB2 CLDN10 COL10A1 CSF1R CYP17A1 CYP4F11 DCBLD2 DMRT1 DNAJB1 DNAJB4 DUOX1 EPAS1 EPX FAS
FOSL1 GADD45A GCLM GM2A HCG4 HEG1 HEXA-AS1 HMOX1 HTR2B IFIT1 IKZF4 IL23A KCND1 KLHL1 KMT2A KRT37 KRTAP1-3 LMF2 MDM2 MIR22HG MR1 MTMR3 N4BP2L1 N4BP2L2 NHLH2
NKG7 NMT2 NOL10 NTN3 NTRK3 OPRL1 OR2F1 OSGIN1 PAX2 PBXIP1 PCLO PHLDA1 PIK3R5 PLCB1 PPP1R17 PRDM9 PROC PTGIR RECK RFPL2 RGS20 RPH3A RPL35A SCGB1D1 SERPINI2
SIGLEC6 SLC25A30 SLC35D1 SLC48A1 SLC7A11 SMIM14 SOS2 SPON1 SSX1 STK24 SYCP1 TCF4 TNFRSF10B TRIM10 TXNRD1 UBE2I VPS53 YPEL1 ZNF423 ZNF440 ZNF506 ZNF814 ZNF862

Decreased expression (100):
NEIL3, NUDT18, RGS16, SERPINF1, ITGA2, SCGB2A2, H2AJ, FCHO1, RFTN1, GFPT2, LDHB, POLL, DOC2A, DTL, RIBC2, HOXC5, P2RY2, HOXC8, CCDC85C, LMNB1, CYP26A1, PIK3R2, ERN2, CLN6, LYZ,
PITPNM1, NPL, GRB7, VAV1, AFAP1, MTERF4, ALS2CL, MAST3, SDC3, LRP5, CYP1A1, NDE1, EMSY, TRAF2, PADI2, TRAIP, HIRA, SRGN, MRM1, ADCY6, RAB11FIP5, RIGI, GLI3, IDI2-AS1, STX1A,
TMEM120B, ZNF696, TRMT2A, EFNA3, CCP110, TUT1, MAP1S, LRRC20, ZNF34, FERRY3, KCNF1, KDM8, PLA2G10, SLC44A1, SCUBE2, ZNF675, ARHGDIB, LHX1, HYAL2, ZNF778, CGREF1, WDR25, SOX3, PRR15L, HOXC10,
LLPH, FANCE, PHC1, PLEK2, ITGA5, PODXL2, MXD3, CA11, MGAT1, KIF13A, SPACA9, STAG3L4, RPS6KA4, EMID1, ANP32A-IT1, FBXO5, MBOAT2, ARHGEF10L, KIF1C, LCP1, MBTPS2, KCNS1, KRT13, ITPKB, CEP97

Gene list: etacrynic acid-3181
